Organism: Homo sapiens
Source: Enrichr library LINCS L1000 Chem Pert
Set type: genes differentially expressed after treatment with a drug or compound
Resource: https://clue.io/

Up-regulated or higher (63):
RAD50 ADAMTS7 HOMER2 PRPF18 AGER CACNA1I ATP6V0A1 CCND2 ZBTB24 ATOSB ARID5B DYNC1LI2 RETSAT C2CD2L KIF22 RELB CAPN9 P2RY13 NPAS2 ADCY9 CD44 WSB1 PAH MOG TM4SF1
PHKB CLEC1B SHTN1 KRT4 OR10J1 ODAD2 PROM1 ITGA2B PNP MAPKBP1 HSPG2 HSPB6 CARMIL1 ARHGDIA CCDC59 LARP1 NR4A3 ENDOU SMYD3 CAPG LHCGR LGALS8 CLCNKB PRCP NOX1
LAP3 ALDOA CALU IER3IP1 NRXN2 ITPR1 PSG3 IL6ST IQCC ATP5MJ TGM2 ASB4 AKAP13

Down-regulated or lower (50):
ABCF1, ANXA11, ARHGAP25, ARHGAP35, ARL2BP, ARMCX6, ASAH1, ASPH, ATXN7L1, B3GALNT1, BABAM2, BFSP2, CALM1, CBFB, CCN2, CHIC2, COPS7A, CYLD, DAXX, DEPDC5, DHRS2, DNAJA3, DNAL4, DR1, DUS2,
DYRK1B, ECI2, EED, EEF1D, ELAC1, FDFT1, FKBPL, FLAD1, FOXG1, GABRA4, GAP43, HEG1, HFE, JADE2, JMJD6, KLHL21, LSM14A, MAP2K5, NOSIP, PPP1R17, PSMA7, PSPH, RHOV, SH3BP5, STAT5B

Gene list: CPC008 PC3 6H-BRD-K77681376-10.0
